Microrna Targetome Hcmv Infection GSE63797 1
Homo sapiens, Enrichr library RNAseq Automatic GEO Signatures Human

Study: GSE63797
Set type: genes differentially expressed between conditions of a GEO RNA-seq study

Up-regulated or higher (250):
ABCA13, AC002310.11, AC002398.9, AC004158.1, AC004813.1, AC005822.1, AC006116.27, AC007229.3, AC007325.4, AC009948.7, AC011330.5, AC016739.2, AC069368.3, AC092106.1, AC092798.2, AC129492.1, AC145212.1, ACTR3C, AGAP9, AGBL3, AGGF1P2, AK9, AKR1E2, AL049829.1, AL354828.2,
ALG1L1P, AMN1, ANKRD65, AP000275.65, ARHGEF34P, AS3MT, ATP6V1G2, BMS1P9, BX842568.2, CCDC121, CCDC61, CCDC66, CEMP1, CEND1, CFL1P1, CH17-264B6.4, CHURC1-FNTB, CLEC7A, CNKSR1, COL4A4, CSF2RA, CSGALNACT1, CSKMT, CTB-134H23.3, CTC-360G5.8,
CTC-435M10.3, CTD-2021K4.1, CTD-2140B24.4, CTD-2158P22.1, CTD-2192J16.17, CTD-2192J16.20, CTD-2207O23.12, CTD-2319I12.10, CTD-3214H19.4, DDX43, DEF6, DENND10P1, DGKG, DNAAF19, DNAJA1P3, DNAJC12, DNAJC28, ENPEP, EVI2B, FADS6, FAM110D, FAM161B, FAM86B2, FAM86C2P, FBXW4P1,
FCF1P2, FCRLB, FEZF2, FGF23, FNDC11, FRAT1, FXYD1, GLRA3, GLUD2, GS1-393G12.13, GTF2H2C, H4C14, HAVCR2, HCST, HIBCH, HLA-V, HMGN2P46, HNRNPA1P36, HNRNPA1P41, HNRNPCL1, HNRNPKP2, HNRNPKP3, HOXB3, HSD17B8, HVCN1,
HYPK, IL1RAP, INHA, IYD, KREMEN2, LA16C-431H6.6, LILRA6, LLNLF-173C4.1, LRRC46, LRRD1, LY75-CD302, MAB21L3, MAP10, MAPK8IP1, MCF2L2, MORF4L1P1, MRPS17P1, MST1P2, MTCL3, MTCP1, MTHFS, MUC12, NAA80, NANOG, NDUFA7,
NEURL2, NKPD1, NOTO, NPIPA2, NPIPA7, ODAD1, OVCA2, PADI4, PANO1, PAPPA2, PCDHA6, PCDHGB8P, PDLIM1P1, PHOSPHO2, PIERCE2, PKDREJ, PKMP1, PLA2G4B, PMF1-BGLAP, PMS2P4, POLR1HASP, POLR2J2, PRAMEF34P, PREX2, PROCA1,
PRORP, PRRG3, PTGES3L-AARSD1, RAB4B-EGLN2, RALGAPA1P1, RBBP4P1, RBP1, RDH16, RGN, RHEBP2, RHOF, RNFT2, RNLS, RP1-317E23.6, RP11-1035H13.3, RP11-108O10.8, RP11-10O17.1, RP11-111M22.2, RP11-124L9.1, RP11-152F13.13, RP11-163G10.2, RP11-187C18.3, RP11-231P20.2, RP11-23E10.4, RP11-263K19.8,
RP11-266I3.1, RP11-266L9.1, RP11-293I14.2, RP11-295K3.1, RP11-295P9.2, RP11-372E1.1, RP11-402J6.3, RP11-468E2.1, RP11-51F16.8, RP11-542C16.2, RP11-544M22.13, RP11-552F3.12, RP11-570L14.1, RP11-577H5.1, RP11-619A10.1, RP11-640N20.8, RP11-665C16.9, RP11-723O4.6, RP11-771F20.1, RP11-793H13.10, RP11-81H14.3, RP11-848P1.9, RP11-9L18.2, RP5-864K19.6, RPL13AP25,
RPL13P12, RPL21P116, RPL21P120, RPL7AP26, RPL7P23, RPL9P7, RPLP0P6, RPS11P6, RPS15AP24, RPS26P8, RPS2P32, RPS3AP12, RPSAP4, SAA2, SERPINA10, SLC44A3-AS1, SLC9B1, SMG1P4, SMG1P5, SMN1, SOX7, SP2, SPATA21, SRGAP2D, SULT1A4,
SWSAP1, TAS2R4, THOC3, TMEM156, TMEM191C, TNFSF12-TNFSF13, TPM3P8, TRIM17, TRIM45, TRPV1, TSSK4, UBE2SP1, UNC79, UQCC6, VAX2, VPS33A, XXBAC-BCX105D18.9, YTHDF2P1, YY2, ZACN, ZBTB48, ZIC1, ZNF304, ZNF487, ZNF573

Down-regulated or lower (250):
ABCC6P1 AC006486.9 AC007969.5 AC009060.1 AC009060.2 AC009362.2 AC009487.6 AC015688.3 AC023283.1 AC069282.6 AC079250.1 AC083873.4 AC092835.2 AC108938.5 AC245100.1 ACOT1 AF111168.1 AGAP4 AK4P1 AL022397.1 AL135787.1 AL513122.1 ANKRD36B ARHGAP42P5 ARL17A
ARL2-SNX15 ARMH1 ASB14 ASPHD1 ATP23 ATP5F1EP2 BCL2L15 BMS1P13 BORCS7-ASMT BTBD8 C1QTNF9B CALML4 CASP16P CD74 CFAP97D1 CH17-260O16.1 CHADL CMC4 CNIH3 CNTNAP3B CORO7-PAM16 CSPG4P11 CSPG4P13 CTD-2122P11.1 CTD-2207O23.10
CTD-2550O8.5 CYP11A1 DAND5 DCAF16 DCDC1 DDX11L2 DRP2 DUSP28 DYNC1I2P1 EEF1A1P22 EFCAB12 EIF3FP3 ENO1P4 ERHP1 EVI2A FAM157A FAM187A FAT2 FBXO16 FMO5 FSCN3 GADL1 GFAP GOLGA2P10 GOLGA6L5P
GSTO2 GTF2IRD2P1 GYG2P1 HAAO HCG27 HOXD3 HSD17B7P2 IFITM10 IGHVII-30-43 IGSF6 IHO1 IL12RB1 INO80B-WBP1 IRX2-DT KGD4 KIAA0408 KL KRT18P11 LAIR1 LHPP LY75 MCF2L MTND4P35 MXI1 NAP1L1P2
NPAS3 NPHP3-ACAD11 NPIPA3 NPM1P22 NPM1P27 NPM1P37 OR2A7 OR7E94P OVGP1 OXCT2 PALM2AKAP2 PARGP1 PCDHB15 PCOLCE2 PET117 PGAM1P5 PHB1P11 PIK3R2 PIPSL PLEKHA8P1 PMS2P5 POU2F3 PPP1R3D PRAM1 PRKG2
PROX2 PSEN2 PSMC1P1 PSMG4 PTMAP8 RAC2 RADIL RASSF6 RBMXP2 RGPD5 RHOQP1 RIMBP3 RNF103-CHMP3 RP1-179P9.3 RP1-278E11.3 RP1-309K20.6 RP11-110J1.2 RP11-111F5.5 RP11-111H13.1 RP11-1280N14.3 RP11-134E15.2 RP11-147I3.1 RP11-169L17.3 RP11-20I23.1 RP11-23J9.7
RP11-244H3.4 RP11-27I1.4 RP11-290H9.2 RP11-296A18.5 RP11-302B13.5 RP11-33O4.2 RP11-340I6.6 RP11-342F17.2 RP11-364L4.1 RP11-408P14.1 RP11-411B6.6 RP11-438J1.1 RP11-488C13.1 RP11-500M8.7 RP11-503N18.5 RP11-512M8.5 RP11-514P8.6 RP11-561B11.2 RP11-570P14.1 RP11-577H5.5 RP11-726G1.1 RP3-509I19.1 RP3-522P13.1 RP4-539M6.19 RP4-730K3.3
RP5-1028K7.3 RP5-1099D15.1 RPL10AP1 RPL12P1 RPL29P19 RPL35P2 RPL5P5 RPL6P27 RPL7AP6 RPS26P3 RPS4XP13 RPS7P11 RPSAP41 RRM2P3 RUMY4 RXFP1 SARS2 SCARF1 SDHAP2 SERBP1P5 SETD9 SFTPB SHLD2P3 SLC10A7 SLC14A2
SLC1A3 SLC25A1P5 SLC25A5P1 SMG1P2 SMIM8 SNAI3 SNX19P2 SNX24 SPIB SPP1 ST13P18 STEAP4 SULT1A3 SUMO1P3 SYNJ2BP-COX16 SYS1-DBNDD2 SYTL1 TAS1R3 TEKT4P2 TM6SF1 TMED6 TMED7-TICAM2 TMEM191A TMEM213 TMEM223
TMEM238 TMSB15B TREX2 TRIM58 TSTD3P TUBBP1 TUBBP5 TVP23C UBA52P3 UBE2L5 UNC80 URAHP VDAC1P2 VDAC1P8 ZC3H11D ZCWPW2 ZNF454 ZNF541 ZNF564 ZNF709 ZNF805 ZNF835 ZNG1B ZNRF2P2 ZSCAN22
